Organism: Homo sapiens
Source: Harmonizome dataset NIBR DRUG-seq U2OS MoA Box Gene Expression Profiles
Set type: drug perturbation
Association: gene-drug perturbation associations by differential expression of gene following drug perturbation
Measurement: gene expression by RNA-seq

Increased expression (10):
- PDIA4 (protein disulfide isomerase family A member 4)
- FKBP1A (FKBP prolyl isomerase 1A)
- RPS16 (ribosomal protein S16)
- SERP1 (stress associated endoplasmic reticulum protein 1)
- TPI1 (triosephosphate isomerase 1)
- CDC20 (cell division cycle 20)
- NT5DC2 (5'-nucleotidase domain containing 2)
- CTSS (cathepsin S)
- ATP5MC1 (ATP synthase membrane subunit c locus 1)
- VAPA (VAMP associated protein A)

Decreased expression (3):
- HSD17B1 (hydroxysteroid 17-beta dehydrogenase 1)
- DLGAP3 (DLG associated protein 3)
- ZMPSTE24 (zinc metallopeptidase STE24)

Gene list: AD-33-YW85_0.01uM
Dose=0.01uM, (3-Aminopropyl)(n-butyl)phosphinic acid (Novartis, 130021)
Link: https://pubchem.ncbi.nlm.nih.gov/compound/130021
